CRCGN014_HEPG2_3H:H11
Homo sapiens, Harmonizome dataset Carcinogenome Chemical Perturbation Carcinogenicity Signatures

scopolamine hydrobromide tri-hydrate 40.0 um perturbation at 3 h in HEPG2 (Carcinogenome)

Set type: small molecule perturbation
Association: gene-small molecule perturbation associations by differential expression of gene following small molecule perturbation
Measurement: gene expression by L1000 assay

Increased expression (40):
MAMLD1, STIMATE, P4HTM, MYLK, MLLT11, NOL3, TIAM1, JADE2, KCNK1, DDX10, SSBP2, CASP10, NFATC4, SREK1, FAIM, LCN2, HLA-DRA, NOSIP, GFOD1, LAGE3, SMIM44, CD40, LTA, GPER1, PARP3,
OR7A17, TPD52L2, STX11, PSMB8, TMOD1, BMP4, GNAI1, ANGPTL7, UQCRFS1, OR1E2, MCUB, NUCB2, NEIL1, IKBKE, VIM

Decreased expression (30):
SLC7A5, TM9SF3, CDC20, GOLT1B, PLK1, CHMP4B, CCNB2, MAPK13, WDR7, NGRN, ZMIZ1, FGFR4, MTFR1, AVPI1, MAP4K4, GCLC, BRMS1L, SH3YL1, AZGP1, NUSAP1, PEG10, DAAM1, EMILIN1, RND1, MRPL37,
ELP3, HGS, RGS2, REEP5, SH2D2A
